SRM
Homo sapiens, Harmonizome dataset LINCS L1000 CMAP CRISPR Knockout Consensus Signatures

spermidine synthase. The polyamines putrescine, spermine, and spermidine are ubiquitous polycationic mediators of cell growth and differentiation. Spermidine synthase is one of four enzymes in the polyamine-biosynthetic pathway and carries out the final step of spermidine biosynthesis. This enzyme catalyzes the conversion of putrescine to spermidine using decarboxylated S-adenosylmethionine as the cofactor. [provided by RefSeq, Jul 2008] (NCBI Entrez Gene Database, 6723)

Link: https://ncbi.nlm.nih.gov/gene/6723
Set type: gene perturbation
Association: gene-gene associations by differential expression of gene A following perturbation of gene B
Measurement: gene expression by L1000 assay

Increased expression (250):
TM4SF1, GPRC5A, AKR1C3, EFNA1, FBLN1, KRT18, ADAMTS1, CASP10, COL5A2, EFEMP1, RPS4Y1, CFB, MNAT1, CLU, THBS2, CFI, TSPAN7, IFI27, DEFB1, NEDD9, IFI44L, RHOB, CRIP1, CD9, SRC,
DKK1, CCN2, ZNF217, OAS2, MT1G, MX2, COL14A1, ATF3, MX1, PPIC, ARID5B, OAS1, MT1H, MGP, GULP1, GUSBP3, MMP10, NPY1R, LYPD1, IFI6, MZB1, SEMA3B, HSPB1, H2AC25, FXYD3,
NXN, MXRA7, DDAH2, SPR, MXRA5, IFIT1, MAL, IFITM1, LCN2, LAMA5, ELF3, TSPAN1, BST2, SERPINB2, EDN1, PKIG, TGM2, ALDH1A3, BBLN, INHBA, DUSP3, BIK, RAMP1, CTSZ, S100A10,
MT1HL1, SERPING1, DMTF1, DCN, FRMD4B, TBX3, IRF7, TRIM22, AHNAK2, EMP1, ZBED2, CEL, CFD, MMP7, ASPN, IGFBP6, RELN, DEPP1, USP18, PTGIS, CDKN1A, ASS1, ADA, ECM1, KRT19,
CCNG2, IFI44, MSMB, CHKB, POLR2D, SORBS1, ST18, UBE2L6, C3, CHRDL1, ACTA2, FBLN2, SERTAD2, SLC12A2, PLAAT3, ZKSCAN1, DYNLL1, MT2A, CTSK, RAI14, CES1, ZDHHC11, ADIPOQ, SRPX, ATP9A,
AMOTL2, ARHGAP29, CASP2, FLRT3, CCN5, VCAN, MMP11, MT1E, THBS3, ADIRF, PGGHG, PXDC1, AKAP12, RNH1, VWF, DNAJC12, PCBP4, SMAD3, ALDH3B1, CLEC3B, LSM1, IFIT3, ACAT1, ISG15, GEM,
IL1R1, PCOLCE, CPB1, MDK, COMP, ELK3, C1S, CIDEC, AKR1C2, RIN2, MFAP4, ACKR1, DDIT3, MTMR11, CLEC11A, ZNF652, PLIN1, FN1, IFITM2, AXL, ISG20, HDAC9, SLC6A14, SPOCK1, SLC12A7,
SERPINF1, PALLD, GLRX, BLNK, LPAR6, CD99, CSRP2, TPD52L2, REG1A, GPI, PHYH, CEMIP, MAST4, LAMB2, NPEPL1, MYO5C, XAF1, CCNA2, AEBP1, AKR1C1, BBC3, ARHGEF3, S100A8, NNMT, DUSP22,
HOXB2, TGIF1, DPEP1, TBC1D1, ELN, DSTN, AGTR1, BTG2, GABARAPL1, AMIGO2, MED13, SPARC, ZFP36L2, ATP6V1F, GAPDH, DIXDC1, NR2F6, ANXA2P2, HIVEP2, SLC39A4, TCIM, AGT, TUBB2A, COX7A1, GADD45B,
UPP1, NRCAM, OAS3, PRRX2, SAMD4A, IFI35, DACH1, FSTL1, ICAM1, FILIP1L, COLEC12, RTP4, NID1, NAT1, LGALS3BP, MFAP5, S100A9, FIS1, MVP, ETHE1, BGN, DNAJB2, IGFBP5, POLR2L, MISP

Decreased expression (250):
CA2, STK10, FABP7, MARCKS, TMEM45A, FCGBP, MAP7, ARG1, NPTX2, ARNT2, HMGCS2, DLK1, NTRK2, RAD23B, TSPYL5, CD40, COPS7A, PLXNC1, SCG5, MMP9, AMMECR1, SERPINE2, CALML5, PIP, DNAJB6,
CXCL9, ATP1A1, LTF, IGF2BP3, UGT2B28, SLC4A4, MFAP3L, CX3CR1, PROM1, SARAF, SH3BGRL, ANXA6, KIF14, NLGN4X, TMX1, MEIS2, PON3, PLP1, XPO7, SCGB1D2, GAL, MYBPC1, NR4A2, PEG3, PTN,
IGFBP4, WWC3, FOXG1, NAV2, CPOX, ORC1, CHST1, GANAB, EEF1A2, PLEK, ADAM28, NUCKS1, PDE10A, ITPR1, HMGN5, ITGB2, CCNB1, ST3GAL6, GGH, DIRAS3, DSC2, HYOU1, CCL5, HERC2, ADAMDEC1,
RCAN1, ARHGEF4, TNIK, AIM2, GOLM1, CRISP3, SLC38A1, CLDN8, CEACAM8, PTGDR, TCEAL2, FCN1, TNFAIP6, SCGB2A1, TPBG, CD59, SLC26A3, RADX, HS2ST1, RUNX3, XK, SRD5A1, PPP1R2, SLC39A8, FRZB,
ABCC4, CPE, CHST2, SERBP1, RAP2A, HSDL2, CLC, LY75, ELAPOR1, RNF128, APMAP, SLC2A1, G3BP1, GATM, PPBP, KLHL2, UGT2B17, THBD, ANO1, GCG, IMPACT, EREG, CLEC7A, CALML3, MAP3K5,
RAD23A, KIF1A, PTPRZ1, CCDC47, NFYC, MS4A12, OIP5, RBM8A, MBL2, BCLAF1, NR5A2, CAPZB, ATP8A1, PADI2, DEFA4, PRKD3, LRRC31, DHFR, DNAJA3, CA12, CNOT7, MYOM2, UGT2A3, SRPRA, ICMT,
HMGN2, GSTA1, DSC1, TXNIP, SPINK5, UBE4B, PAPSS2, SLC38A4, ARB2A, SLC17A6, IDO1, PRSS8, SCGB2A2, SERPINA1, FOSB, SLCO1B3, GAD1, RBM3, ACP2, AQP8, TFF3, TMED5, GYPA, DERL1, CA3,
NETO2, FMO3, UFM1, REEP1, SUCO, SUB1, PDZD8, CKAP2, PLK4, MYO1F, HACD3, SLC35A5, STMN2, MAGT1, HNRNPK, LRRC47, MGAM, IL20RA, HPGD, HCRT, LEPROTL1, PRC1, PPT1, LINC00623, SPCS3,
ARHGEF9, DIAPH2, RBL1, RPIA, IL7, PSPH, CSF2RB, RNF138, FOXL2, MKNK2, P4HB, USP22, NUDT15, SLTM, ALDH3B2, LRRC40, TFDP1, GNAO1, TRMT5, HCRTR1, ANO3, ZNF395, MIA3, TMA16, GNB1,
CRABP1, E2F2, UBE2E3, RCN2, TSPAN5, KLHDC8A, RAB14, PPIP5K2, OLFM1, PPP2R3C, HSPA5, ABCE1, MYBL1, PF4, CDHR1, SEMA6A, GUCY2C, DGKZ, KLF5, SPRY4, RAC1, IRAK3, PBK, CREB3L1, WIPF1
